Set: Genes Changed In Pons Of YAC84Q Tg(hATXN3) Mice GSE117605
Species: Mus musculus
Database: Enrichr library HDSigDB Mouse 2021
Study: GSE117605
Set type: gene signatures collected for Huntington's disease research
Resource: https://www.hdinhd.org/

Genes (1398):
Slc35a1, Rp9, Adnp, Rad52, Hspa1l, Pcgf1, Cript, Rcc1, Oprm1, Gprin3, Npy5r, St6galnac2, Ly6g6e, Hspb7, Rfx7, Rev3l, Nedd8, Ptprd, Coro6, Plcb4, Arhgdig, Dmrta1, Ptchd4, Ndst4, Cox5a,
Lsm1, Spata33, Lrrc75a, Entr1, Gab3, Grk1, Fxyd1, Agbl1, Lrch4, Pcbp3, Raph1, Aste1, Socs7, Foxf2, Chga, Lst1, mt-Nd6, mt-Cytb, Mageb16, Slc13a5, Arpp21, Mdga2, Myl9, Rims2, Golgb1,
Penk, Pyy, Tspan18, Vax2, Fa2h, Ppp1r3e, Srgn, Zgpat, Hykk, Cybb, Cox8a, Rad9b, Klf3, Mybpc3, Angptl3, F2rl2, Spa17, Sst, Mustn1, Palmd, Id3, Itpripl1, Gas1, Cldn4, Med30,
Lmo2, Atn1, Alkbh6, Tagln2, Ring1, Hnf1b, Polr2c, Lnpep, Hivep3, Lrrc18, Srpx, Efna2, Id1, E2f2, P2ry14, Gstp1, Wdcp, Gsdma2, Card19, Tmem154, Csmd1, Zc3h6, Cpa6, Gng13, Dzip1,
Rgs1, Zdhhc22, Gnas, Plagl1, Lbhd1, Pcdhga7, Fam135b, Mbd5, Gfra4, Cenpv, Cldn8, Dctd, Dgkh, Corin, Tmem160, Fam193a, Klk6, Sumo3, Vps13b, Ltbp2, Cntn6, Pou4f1, Mapk6, Aff2, Stap2,
Adhfe1, Helz, Nmrk1, Tm4sf20, Nup43, Golm2, Hoxc5, Hoxa5, Slc5a12, Sap30l, Diaph3, Cbln3, Ocstamp, Timm8b, Idh3g, Sfrp5, Cox6c, Epyc, Slc4a2, Foxo4, Ankrd12, Sh3rf3, Galk1, Apex2, P4ha3,
Opn3, Cfap46, Rwdd1, Podxl, Vcan, Gpr75, Rnf180, Ifitm2, Htr2a, Plpp4, Dlx3, Scml2, Tcea3, Dmd, C8g, Gfra2, Nabp2, Pms1, Ogn, Chic1, Tenm4, Nab1, Tzmp1, Scg5, Mest,
Ccdc28b, Acy3, Ajap1, Snx11, Cd300e, Fam50a, Rps5, Rhpn2, Vps25, Cep162, Cenpf, Ptrhd1, Prr36, Ramp2, Ifitm10, Ccdc169, Agpat2, Carmil1, Cyth1, Comtd1, Dalrd3, Dexi, Fgd3, Gabbr2, Pde8a,
Slc8a1, Ash1l, Epas1, Kcnh5, Xkr4, Htr2b, Cd180, Idua, Rpl31, Cirbp, Ppp3r2, Elob, Cdk12, Nudt21, Svep1, Limd2, Sp100, Bmp2k, Mmp13, Ly86, Cenpx, Trpm1, Lctl, Gde1, Anxa11,
Fam107a, Alas2, Kctd14, Foxd1, Nup188, Hip1r, H2bc21, Usp2, Yap1, Gpr139, Erbin, Pabpc1l, Pdap1, Ankib1, Syne2, Lin7b, Tcp11l1, Irf9, Insl5, Mrtfb, Coch, Dpysl2, Zbtb6, Zcrb1, Fxyd7,
Rnf43, Cep290, Pou3f2, Tcf7, Wdfy1, Adgrv1, Eya4, Prxl2a, Nf1, Pradc1, Esrp1, Ranbp9, Rpl17, Rgcc, Ift70a2, Arl10, Ndst2, Mrpl30, Grin2a, Cnpy1, Edf1, Ifi35, Gal, Bptf, Fli1,
Bnc2, Smad4, Selenom, Grik2, Lrtm1, Cox7a2, Atat1, Arc, Syt10, Cisd3, Fam89b, Upf3b, Efs, Bmi1, Vegfb, Zbtb20, Rtl8a, Sycp2, Fgd4, Rasl10a, Arhgap6, Cacna1f, Appl2, Optc, Clec2l,
Gnai2, Tax1bp1, Map3k7cl, Ndst3, Duoxa1, Fau, Pmp22, Abi3bp, Nrk, Bicra, Syn1, Cox6a1, Gypa, Scand1, Nr2f1, Aprt, Snx3, Cntn5, Eda2r, Ceacam2, Zscan10, Fat2, Chp2, Sstr1, Sntg1,
Dhtkd1, Mmrn1, Chchd5, Fstl4, Trpm6, Adcy6, Cmtm7, Rln3, Tmem35b, Tex15, Mast4, Pitpnb, Chchd10, Aif1, Gjb6, Ankdd1b, Tomm6, Fam135a, Grp, Ephx4, Lxn, Grin2b, Rrbp1, Dock11, Mal,
Cald1, Rtn4r, Chdh, Trir, Pds5a, Crls1, Psmc4, Cck, Opn4, Fgf10, Evi2, Spata31f3, Gp1bb, Ascc3, Ano3, Arhgef39, Nxt1, Pclo, Ttc21a, Efnb3, Emcn, Fus, Rasgef1b, Wasl, Cep76,
Hcfc1r1, Runx1t1, Ciao2b, Nfat5, Lpp, Gins2, Cacng3, Dgka, Mpp4, Naaladl2, Trex1, Ccdc59, Syn3, Hlx, Slc13a1, Eif4ebp1, Eva1b, Cd300lf, Ntan1, Rorb, Rif1, Zc3h14, Ccdc74a, Zfand5, Olfml2a,
Triobp, Mettl23, Proser1, Dynlrb1, Acot13, Grpr, Nrg3, Cbr1, Elmod1, Zbed6, Tmc3, Xpa, Ncam1, Foxp1, Calca, Hrct1, Srsf5, Dr1, Col9a2, B3gnt5, Cherp, Gpx3, Ift20, Zfhx4, Filip1l,
Psma2, Sec11c, Tap2, Barhl2, Epsti1, Lyrm1, Npas2, Rbm4, Nme1, Cox7c, Plekha5, Plin4, Lrrc19, Trim7, Naa38, Tet2, Igf2bp3, Ndufv3, Epb41l5, Tlcd3a, Pdzd9, Bri3, Ccl11, Brwd3, Klf13,
Rpl27, Camk2n2, Atp1b3, Dynlt5, Cnksr2, Naalad2, Satb2, Hint1, Nfia, Dusp10, Gnat1, Smpx, Sult1a1, Cep112, Dynll1, Cox7b, Arhgef33, Septin1, Dynll2, Msra, Abcc9, Hipk2, Tmem82, Tgfa, C1ql1,
Desi1, Neb, Fgfr3, Ccdc18, Cep295nl, R3hdm1, Vgll4, Perp, Galnt4, Nrxn3, Slc38a6, Uxs1, Runx2, Pou6f2, B9d2, Rpl14, Ankrd34b, Bloc1s4, Apbb2, Dmrt3, Mucl3, Mrpl34, Etaa1, Ric8b, Gcm1,
Tymp, Selenof, Ddx60, Dnajc4, Nop10, Rpp21, Krtcap2, Sf3b6, Atp11c, Rara, Pclaf, Hes3, C2cd4d, Rccd1, Npy, Nup98, Ntm, Tfg, Ube2e3, Spdya, Atf2, Emx1, Depdc1b, C1ql4, Slamf7,
Snai2, Psmc3ip, Tfap2a, Sp2, Irak1bp1, Hspb1, Creb3l1, Crtam, Csnk2b, Col28a1, Selplg, Taf9, Smarca1, Iscu, Rps20, Pla2r1, mt-Co2, Dlx6, Tmem258, Sh2b3, Gabrb1, Pcdhgb1, Inka1, Cdh12, Arid2,
Zbtb8b, Il16, Prelid1, Rad50, Cfap126, Cpox, Ly96, Gas2l3, St3gal6, Dcxr, Ccnb1, Hacd1, Nefh, Tpgs1, Ctxn3, Ccdc3, Mrps24, Cenpu, Ube2e1, Wdr44, Ier5l, H3c13, Catsperz, Kif24, Bloc1s1,
Letm2, Hmx2, Septin2, Lsm7, Sec24a, Ddi1, Rev1, Klhl21, Polr2a, Ptgfrn, Stx11, Dut, Alg3, Carhsp1, Cat, Sap130, Tbc1d19, Ly6g6f, Ptchd1, Sdcbp2, Greb1, Smap1, Ndnf, Cdr1, Itpr1,
Eif3k, Fmc1, Ddt, Hif3a, Gjb2, Trpv4, Knl1, Morn2, Strn3, Rtca, Marchf11, Zmym2, Lrba, Ttc9b, Sap25, Slc27a6, Rbm38, Pik3r5, Glt1d1, Mrps15, Arid1a, Caps2, Sema6a, Plcb1, Tra2a,
Myct1, Pdcd11, Cox20, Pde5a, Slc45a3, Pcdha6, Cd68, Adgrl4, Cd33, Ccdc183, Wfikkn1, Rbis, Selenov, Brca2, Gatad2b, Setd2, Leo1, Ccer2, Arglu1, Wnk1, Qrich1, Stag1, Trim40, Hypk, Ctnna3,
Stk32a, Ntsr2, Rtraf, Aoc3, Lama4, Cdh3, Olig2, Asap2, Hoxb6, Abhd14a, Uqcrq, Vstm4, Hgs, Gtpbp2, Paip2, Klhl35, Prdm5, Il17rb, Usp50, Phf14, Nrn1l, Mcc, Rpl18a, Hrob, Wipf3,
Nfkbib, Phykpl, Clock, Rpl10a, Otud7b, Ppp1r17, Sec24b, Gsta13, Osgin1, Hsd3b9, Rpl19, Pcdhb22, Ankef1, Tbck, Slc30a8, Fbrsl1, Nasp, Il2, Yif1b, Coro1b, Hs3st3a1, Hpcal1, Pik3c2a, Med21, Rab4a,
Tspear, Ypel3, Zmiz1, Cpb1, Rab5a, Fam221b, Uts2b, Coq4, Ppdpf, Lamtor3, Hoxb4, Iqck, Ccser1, Prima1, Man1b1, Plekhn1, Cbx7, Tmem108, Cltc, Serpind1, Mall, Pwp2, Txlng, Bicd1, Tmem79,
Lrrc43, Ccdc146, Rdh5, Mki67, Ppie, Gigyf2, Slc26a3, Acd, Uchl5, Fam178b, Tsr3, Dnah11, Med29, Fer, R3hdm2, Fgfbp3, Mrpl53, Capn15, Gchfr, Prpf40a, Lingo2, Cdk6, Gadd45gip1, Rplp2-ps1, B3galnt2,
Arl6, Fam186a, Ctnnd2, Lix1l, Meiosin, Gpr82, Fdx2, Cd82, Fth1, Atg12, Vsig8, Eif4ebp2, Ccdc15, Axin2, Serpina7, mt-Nd2, Ankrd34c, Dmxl2, Eng, Rnf126, Slain1, Slc35g2, Eri1, Pax5, Uimc1,
Gabra6, Rapsn, Ndufab1, Pom121, Zfp14, Zfp957, Pp2d1, Zfp2, Taf10, Gdf10, Ubald1, Atxn2, Vip, Ptgds, Ss18l2, Wbp1, Ncoa6, Kmt5a, Fyb2, Vat1, Bsn, Tmcc3, Akap5, Elp3, Cryab,
Ccnd3, Ndufb8, Cisd1, Galnt6, Rnf111, Cdkn1b, Cep85l, Arhgap10, Bcl2l15, Rpl35rt, Dkk1, Sack1d, Fut8, Slurp1, Cep350, Apoo, Slc35f4, Swt1, Plp1, Trmt112, Megf8, Dcc, Glipr1, Micall2, Tlcd2,
Sft2d2, Med26, Rinl, Nup214, Tmed3, Creb5, Gpr88, Npas3, Icam5, Lsm2, Sncg, Xkr6, Derl3, Zfyve1, Dhrs3, Pde6g, Ppbp, Exph5, Akap9, Col11a2, Ncor2, Shank1, Cdkal1, Mgmt, Zfr,
Cpa4, Cenpi, Klf2, Dcakd, Osmr, Ep300, Hoxb5, Pglyrp1, Ube2i, Trim56, Iqcj, Sass6, Uba52, Fbxo4, H2bc14, Megf11, Slc2a9, Kcna2, Hoxb7, Dnajc24, Rpl4, Nt5c, Dnttip2, Csmd3, Grina,
H2ac20, Cst3, Spaca6, Kcnj16, Fkbp9, Sag, Tnfsf9, Mrps6, Map1b, Themis, Uqcrb, Zfp36l2, Mmaa, Trpv3, Mettl21c, Fbxl19, Prr15l, Fgfr4, Exoc4, Pibf1, Rpp40, Rab27a, Pdgfa, Ppfia2, Ktn1,
Capzb, Zmat1, Rgs19, Lzts2, Gng3, Rpl21, Tpt1, Tanc2, Endog, Ezhip, Lamtor5, Cchcr1, Snapc3, Cdk2ap2, Nr4a2, Jmjd1c, Rgs5, Fut9, Npy4r, Ccdc171, Gpr4, Higd1b, Kcng1, Nrg1, Cibar2,
Nt5dc2, Antkmt, Tnfrsf13c, Reep6, Timm10, Gpr183, Gabrr2, Fcgr2b, Slitrk3, Tox2, Eef1akmt1, Ttn, Pno1, Rpl13, Msh5, Ddx59, Mmp12, Asxl3, Taok1, Nrxn1, Ptpn22, Gin1, Cd28, Fcrl6, Irf6,
Efcab5, Orc6, Epha6, Ndufa6, Dpcd, Elavl4, Kmt2c, Ndufaf2, Bola3, Crip3, Fmn1, Npat, Them4, Il18, Myh7, Tspan15, Crat, Stk3, Prdm8, Mrps2, Baz1a, Papolb, Hmgb1, Dpf1, Psmg4,
Pcp2, Camk4, Ccdc38, Ndufaf6, Il12a, Glrx5, Rpl36, Mrpl15, Acta2, Pdcd5, Shc3, Tmsb10, Ndufc1, Tasl, Crebbp, Tmem150b, Cnot3, Ppargc1b, Arg2, Cthrc1, Mgp, Hmgcs1, Mfap3, Cyp24a1, Creg1,
Abra, Ankrd17, Wnt10a, Rere, Shq1, Slc22a8, Tmem74, Ndufs8, Muc6, Lin28a, Lrrc7, Kcnip3, Nenf, Pkp2, Tent2, Rtp3, Tm2d1, Gpr171, Vash1, Itgb3, Arfgef3, Ebf1, Itgbl1, Ptn, Fxyd2,
Pde6h, Lcp2, Zfhx3, Prickle4, Otos, Dpm3, Klf12, Tmc6, C5ar1, Syne1, Caap1, Btbd16, Rpl32, Gpc6, Hspb6, Cystm1, Hsd17b2, Myh11, Tns3, Mamld1, Inka2, Mmachc, Cep20, Acadm, Foxq1,
Erc1, Ncapg, Tbxa2r, Trim59, Galnt2, Lysmd2, Klhl28, Kmt2e, Ovol1, Ylpm1, Pacc1, Il36g, Cops9, Apoc1, Gng5, Gli3, Ubc, Has2, Sorbs2, Fam227b, Cdca4, Angpt4, Efna1, Nipbl, Piezo2,
Nptx1, Ssc5d, Vkorc1, Plpp3, Eif5b, Rpl37rt, Mpig6b, Vps37a, Mcmbp, Tas1r3, Srgap1, Cfap300, Cdkl5, Dcst1, Mcidas, Mta2, Scn2b, Fzd3, Ercc1, Marf1, Spata7, Ptges3, Zdhhc21, Thoc7, Bex1,
Lrrc17, Ormdl2, Ccnk, Lrrc39, Pou3f4, Cd79a, Ppp1r1a, Akirin2, Cxcr2, Nav2, Prrc2c, Gpr151, Imp3, Erfe, Trmt1l, C1qtnf2, Pam, Stac, Fn1, Mpc2, Dusp3, Ckap2l, Foxc1, Sh3bgrl3, Cmya5,
Cfap47, Ell3, Qser1, Gnai1, Nsg2, Fam120c, Srm, Kcnh7, Snx16, Ralgapa1, Mlip, Nipal3, Vmac, Cpxm2, Alms1, Jun, Pilrb2, Leng9, Sack1g, Nefm, Pla2g12a, Igflr1, Pabpc5, Tipin, Fign,
Glis1, Krt28, Fbxl16, Prob1, Rpl27a, Slc26a1, Dtnb, Pla2g5, Serpina10, Slc29a3, Zfp37, Sack1b, Plec, Smpdl3b, Moap1, Zdbf2, Tex47, Onecut1, Alk, P2rx7, Onecut3, Spta1, Zkscan1, Gcnt7, Il12rb1,
Bmyc, Ndufb7, Pcgf6, Neurod2, Pdia4, Mpp2, Gfy, Dcdc2c, Nxpe2, Galnt10, Sfr1, Nppc, Sox18, Plxnb3, Hif1a, Hecw1, Baz2b, Zgrf1, Bambi, Calb1, Ybx3, Cd248, Cited1, Tmprss5, Cabyr,
Stard6, Gtf3a, Rpl28, Enc1, Cryaa, S100a11, Igsf9b, Ush2a, Rps27l, Pld6, Cnot12, Mrpl54, Pop7, Herpud2, Gstm2, Nsmce4a, Cfap69, Fat3, Pcm1, Il18bp, Sgcd, Rpgrip1, Upf2, Cbll1, Tjp3,
Selp, Arhgef18, Dctpp1, G6pc3, Rprd2, Bmp7, Apc, Gli2, Onecut2, Th, Gucy1a2, Far2, mt-Nd5, Whamm, Snap91, Exoc6, Cnksr3, Sh2d3c, Pcdhb17, Scaper, Pogz, Omd, Il20rb, Nbeal1, Chn2,
Glis3, Trpc6, Parp2, Fhl2, Pdk4, Maml2, Rab5if, Oscar, Pcbd2, Mterf3, Khdrbs3, Prdm9, Adamts6, Sost, Thbs3, Pfdn5, Spata9, Spint2, Pcdhga6, Kansl1l, Tmem45a, Tma7, Rbm33, Pde6a, Nufip2,
Ankrd13a, Rgs14, Cartpt, Xkrx, Spag8, Pax8, Klf5, Usf3, Ubn2, Atad2, Smoc1, Nexn, Glcci1, Tacr1, Grn, Idi2l, Zfand6, Fat4, Gabrd, mt-Nd4l, Phf6, Foxj3, Malsu1, Neurod1, Ppa2,
Ntsr1, Alkbh7, Mettl27, Foxp2, Stx19, Pxdn, Anxa3, Neto2, Khnyn, Fxyd5, Smc3, Nlgn1, Ndufa12, Caskin2, Rpusd1, Hdac9, Cmtm5, Prkdc, Pf4, Gnaz, Rras, Tmem60, Gabrg3, Igfbp7, Il33,
Aig1, Bcl2l14, Zic5, Dnajc21, Ankrd29, Arl8b, Rps19bp1, Cfb, Pnpla2, Ccdc66, Ift43, Trnp1, Ptprq, Cfp, Camta1, Lrch3, Uqcr10, H2ac19, Cnot4, Klhl10, Bmpr2, Unc13d, Lamp2, Scmh1, Pcdh11x,
Dcdc2b, Hhipl1, Pxk, Basp1, Gemin7, Wdr89, Sbk3, Qtrt2, Ethe1, Olfm1, Lrriq1, Ndufs7, Tmem158, Mtx1, Dap, Polq, Tyms, Shisal2b, mt-Nd3, Csnk2a2ip, Angpt1, Gamt, Scx, Alg11, Polr2i,
Hcn1, Pbdc1, Ppargc1a, Cyb5d1, Lin7a, Alas1, Bhlha15, Atad2b, Ndufaf4, Ino80d, Apoa1, Elof1, Atg10, Mylk4, Dst, Ptbp2, Coa3, S100a8, Tmprss11d, Mcts2, Tg, Mfap4, Elk4
